Organism: Homo sapiens
Source: Harmonizome dataset NIBR DRUG-seq U2OS MoA Box Gene Expression Profiles
Set type: drug perturbation
Association: gene-drug perturbation associations by differential expression of gene following drug perturbation
Measurement: gene expression by RNA-seq

Increased expression (4):
RRP9 PHPT1 PTGIR RPS5

Decreased expression (3):
- TBKBP1 (TBK1 binding protein 1)
- ISCA1 (iron-sulfur cluster assembly 1)
- C1orf174 (chromosome 1 open reading frame 174)

Gene set: AC-06-PO03_1uM
Dose=1uM, Erythromycin, NF-kappaB (NFKB) Activation Inhibitors;Motilin Receptor Agonists targeting MLNR (Novartis, 12560)
Link: https://pubchem.ncbi.nlm.nih.gov/compound/12560
